Set: NME1 siRNA 96 hrs GSE53668 mcf7:294
Species: Homo sapiens
Database: Enrichr library MCF7 Perturbations from GEO
Study: GSE53668
Set type: genes differentially expressed in MCF7 cells after a perturbation
Resource: http://www.ncbi.nlm.nih.gov/geo/

Up-regulated or higher (446):
ABRACL, ACSL3, ACTL6A, ADIPOR2, ADK, AHCYL1, AKR1C2, AMD1, AMZ2, ANP32A, ANP32E, ANXA2, ANXA2P2, AP2M1, APEX1, ARCN1, AREG, ARL4A, ARL6IP1, ARMCX6, ARPC2, ATAD2, ATP1B1, ATP5F1B, ATP5PB,
ATP5PF, ATP6V1A, ATP6V1E1, BAMBI, BAZ1A, BCAS2, BCLAF1, BEX3, BIRC6, BLOC1S2, BOD1, BOLA3, BRIP1, BRK1, BUB1B, BUB3, BZW1, BZW2, CANX, CBX1, CBX3, CCDC47, CCNB1, CCNB1IP1, CCNC,
CCT2, CCT3, CCT5, CCT8, CDC123, CDK2AP1, CEBPB, CEP55, CHCHD1, CHCHD3, CHMP3, CHURC1, CKS1B, CLDN3, CNBP, COPS3, COPS5, CSDE1, CSE1L, CWC15, CYC1, CYCS, DAD1, DARS1, DBI,
DDIT4, DDX1, DDX18, DDX21, DDX3X, DDX47, DECR1, DEK, DEPDC1B, DHX15, DHX40, DIABLO, DKC1, DLD, DLGAP5, DNAJA1, DNAJB11, DPM1, DRG1, DSP, DYNC1I2, EBPL, EEIG2, EIF1AX, EIF2A,
EIF2S1, EIF2S2, EIF3D, EIF3E, EIF3H, EIF3I, EIF3L, EIF3M, EIF4A2, EIF4A3, EIF4H, EIF5, EMG1, ENO1, ENOPH1, EPCAM, ERH, ERP29, ETF1, ETFA, EXOSC8, FBL, FUCA2, GAS5, GDI2,
GGCT, GHITM, GLO1, GLOD4, GMNN, GNG10, GNL3, GNPNAT1, GPHRA, GPX4, GSKIP, GSTM3, GTF3C6, GTPBP4, HACD3, HADHB, HAT1, HENMT1, HEXB, HIF1A, HMCN1, HMGB3, HMGN3, HMMR, HNRNPA1,
HNRNPA1L2, HNRNPA1P10, HNRNPA2B1, HNRNPDL, HNRNPH1, HNRNPH3, HNRNPR, HSP90AA1, HSP90AB1, HSPA8, HSPE1, HSPH1, IARS1, IDI1, IFITM2, IFRD1, ILF2, IQGAP1, ISCU, ISG15, ITGAV, KCTD3, KIF5B, KPNA2, KPNB1,
KRCC1, KTN1, KYNU, LAMTOR5, LAP3, LAPTM4B, LDHA, LMNB1, LOC728825, LSM7, LXN, MAD2L1, MAL2, MAPK6, MAPK9, MATR3, MBD4, MCM3, MCM6, MDH1, MEST, MGME1, MGST1, MICU2, MIF,
MIR1244-3, MLH1, MORF4, MORF4L1, MORF4L2, MRFAP1L1, MRPL15, MRPL22, MRPL24, MRPL3, MRPL49, MRPL50, MRPS21, MRPS24, MRPS35, MSMO1, MTERF3, MTIF2, MYL12A, MYO5C, NAA50, NAE1, NAP1L1, NARS1, NBN,
NBPF11, NBPF14, NBPF15, NCBP2, NCOA3, NDUFA1, NDUFA12, NDUFA5, NDUFB3, NDUFS3, NDUFS6, NECAB1, NEDD8, NFKBIA, NGRN, NHERF1, NIFK, NIPSNAP2, NIT2, NOL11, NONO, NOP10, NOP56, NOP58, NPC2,
NPY1R, NRAS, NSA2, NT5C3A, NUCKS1, NUCLEOLIN, NUDT5, NUP107, NUSAP1, OLA1, ORC6, OSBPL9, OSTC, OXA1L, PABPC4, PAICS, PAPSS1, PARP1, PBK, PCNA, PDCD10, PDCL3P4, PDIA6, PFDN2, PFN2,
PGRMC1, PHB2, PIGY, PLK2, PLOD2, PLP2, PMPCB, PNPT1, POLE3, PPA1, PPIA, PPIL3, PPP1CC, PPT1, PRC1, PRDX1, PRIM1, PSMA1, PSMA4, PSMA6, PSMC1, PSMC5, PSMC6, PSMD1, PSMD10,
PSMD12, PSMD14, PSMG1, PTMAP5, PTPRK, PWP1, RAB1A, RAB25, RAD21, RAD51C, RAN, RAP1B, RARS1, RBBP7, RBBP8, RCC2, RFC4, RND3, RNF11, RNF114, RPE, RPF2, RPL19, RPL22, RPL22L1,
RPL3, RPL36AL, RPL4, RPL6, RPN2, RPS14P3, RPS6KB1, RRAGA, RRM1, RRM2, RTRAF, RUMY4, SACK1B, SBDS, SCOC, SCP2, SEC11A, SEC13, SEC61B, SEC62, SELENOF, SEM1, SEPTIN2, SERBP1, SET,
SETP4, SF3B1, SH3BGRL, SLC25A6, SLC35A1, SLC38A1, SLC39A6, SLC6A14, SLC7A5, SMIM15, SNHG1, SNHG16, SNHG29, SNHG32, SNHG6, SNHG8, SNRPB2, SNRPD3, SNX5, SOD1, SPPL2A, SRP14, SRP19, SRP54, SRSF1,
SRSF2, SRSF5, SRSF9, SSB, SSR1, SSR4, STARD7, SUCLA2, SUPT4H1, SYAP1, SYTL2, TAF7, TAF9, TATDN1, TAX1BP1, TCEAL1, TCEAL4, TCERG1, TFF1, THAP12, THOC3, TM2D3, TMED10, TMED2, TMEM135,
TMEM14C, TMEM263, TMX1, TNPO1, TOMM6, TOMM7, TOP1, TOP2A, TOP2B, TOPBP1, TPD52, TPD52L1, TPM1, TPRKB, TRA2B, TTC3, TUBD1, TXNDC5, UBA2, UBB, UBE2C, UBE2N, UBE2T, UBQLN1, UGP2,
UNC50, UQCRC2, UQCRFS1, USP1, USP32P2, VAMP7, VDAC1, VDAC2, WDR12, WWP1, XPOT, XRCC5, YME1L1, YWHAZ, ZCRB1, ZFAS1, ZNF146, ZNF217, ZNG1A, ZNG1F, ZWINT

Down-regulated or lower (154):
SMIM14, NME1, SFXN2, RPS25, S100P, RPL28, SNRPD2, PABPC1, PPIB, RPS3, FTH1P5, FTH1, RPS2, LPCAT1, SLC25A5, LAPTM4A, TUBA1A, RPS11, MT-ATP6, RPL39, MT-ND2, TKT, RNASEH2A, CLIC3, UBE4A,
RPL13AP6, MT-CO2, RPL13, LGALS3, KLF4, AHCY, SNRPG, NDUFB7, RPS19, SLIRP, MT1HL1, GNAS, GATA3, HSPA1B, NDUFAB1, CHCHD2, EEF1B2, ACTB, RPL8, NDUFB11, RPL32, TSPAN13, NDUFS5, DYNLT3, TOB1,
RPS26, H4C3, MYL6, RPS3A, NHP2, PFN1, PTMA, POLR2I, H3P6, RPL34, TUBA1B, RPL41, UQCRQ, ELOB, ALDOA, NDUFB1, RPLP1, NPTN, TUBA1C, TST, SRP9, DCAF6, FIS1, RPS16, OAZ1,
RPL9, PABPC3, TMEM14A, CFL1, RPL36A, H2AJ, RPL35, RPL29, GPRC5A, RPL5, IRF2BPL, TMSB4X, PFDN5, UBA52, HSPB1, ATP5MJ, HMGN2, LAMA5, FAU, RPS24, ATP5MK, TPT1, COX7A2, KRT8, RPL30,
RACK1, RPS17, MT-ND3, AMOTL2, EEF1G, EEF1A1, KRT18, RPS15, GAPDH, UBE2S, COX6A1, TMA7, SURF1, RPS29, JUP, RPL37A, AGR2, RPS5, RPLP0P6, UBC, RPS27, KRT19, RPS20, RPL35A, CYFIP1,
NDUFA13, RPL21, S100A10, SFN, H2AZ1, HSPA1A, ATP5F1E, EEF1A1P9, UCP2, RPL18AP3, LAMTOR4, RPL24, WAC-AS1, RPSA, RPL31, MT-ND4, ACTG1, MT-CO1, UGDH, RPL23A, ID2, RPS15A, RPS18, ANAPC11, RPL12,
UBL5, MDH2, H3-3B, FXYD3
